# SA-441487

Organism: Homo sapiens
Source: Harmonizome dataset LINCS L1000 CMAP Chemical Perturbation Consensus Signatures
Set type: small molecule perturbation
Association: gene-small molecule associations by differential expression of gene following small molecule perturbation
Measurement: gene expression by L1000 assay

Decreased expression (2):
- TCEA2 (transcription elongation factor A2)
- NFKB2 (nuclear factor kappa B subunit 2)
